# BRD-K11923178

Organism: Homo sapiens
Source: Harmonizome dataset LINCS L1000 CMAP Chemical Perturbation Consensus Signatures
Set type: small molecule perturbation
Association: gene-small molecule associations by differential expression of gene following small molecule perturbation
Measurement: gene expression by L1000 assay

Increased expression (45):
- SH3BP5 (SH3 domain binding protein 5)
- ELP1 (elongator acetyltransferase complex subunit 1)
- GARNL3 (GTPase activating Rap/RanGAP domain like 3)
- ID4 (inhibitor of DNA binding 4)
- ALDOA (aldolase, fructose-bisphosphate A)
- PARP6 (poly(ADP-ribose) polymerase family member 6)
- HTR1B (5-hydroxytryptamine receptor 1B)
- NGRN (neugrin, neurite outgrowth associated)
- RPS4Y1 (ribosomal protein S4 Y-linked 1)
- EPHA3 (EPH receptor A3)
- PRPSAP1 (phosphoribosyl pyrophosphate synthetase associated protein 1)
- OVOL1 (ovo like transcriptional repressor 1)
- SLC18A1 (solute carrier family 18 member A1)
- EPHA4 (EPH receptor A4)
- ANXA2 (annexin A2)
- ADAMTS7 (ADAM metallopeptidase with thrombospondin type 1 motif 7)
- CNR2 (cannabinoid receptor 2)
- FZD8 (frizzled class receptor 8)
- S100A6 (S100 calcium binding protein A6)
- HEXA (hexosaminidase subunit alpha)
- ZNF250 (zinc finger protein 250)
- ZNF34 (zinc finger protein 34)
- CRYGA (crystallin gamma A)
- FNDC11 (fibronectin type III domain containing 11)
- TULP1 (TUB like protein 1)
- GNRH1 (gonadotropin releasing hormone 1)
- H3-3B (H3.3 histone B)
- ACTN3 (actinin alpha 3)
- TG (thyroglobulin)
- SIRT7 (sirtuin 7)
- MTSS1 (MTSS I-BAR domain containing 1)
- HOXD13 (homeobox D13)
- IRF9 (interferon regulatory factor 9)
- SGF29 (SAGA complex associated factor 29)
- GORASP2 (golgi reassembly stacking protein 2)
- EDRF1 (erythroid differentiation regulatory factor 1)
- PLSCR3 (phospholipid scramblase 3)
- ICAM4 (intercellular adhesion molecule 4 (Landsteiner-Wiener blood group))
- PRC1 (protein regulator of cytokinesis 1)
- HAPLN2 (hyaluronan and proteoglycan link protein 2)
- PTN (pleiotrophin)
- ARPP19 (cAMP regulated phosphoprotein 19)
- RNF43 (ring finger protein 43)
- TM2D3 (TM2 domain containing 3)
- TMSB15A (thymosin beta 15A)

Decreased expression (51):
- ELOVL6 (ELOVL fatty acid elongase 6)
- HSD17B10 (hydroxysteroid 17-beta dehydrogenase 10)
- NR2F6 (nuclear receptor subfamily 2 group F member 6)
- SLC1A4 (solute carrier family 1 member 4)
- MAT2A (methionine adenosyltransferase 2A)
- HMG20B (high mobility group 20B)
- COLGALT1 (collagen beta(1-O)galactosyltransferase 1)
- OLR1 (oxidized low density lipoprotein receptor 1)
- TNFSF4 (TNF superfamily member 4)
- HSPA8 (heat shock protein family A (Hsp70) member 8)
- BNC2 (basonuclin zinc finger protein 2)
- CNDP2 (carnosine dipeptidase 2)
- PHOX2A (paired like homeobox 2A)
- APBB2 (amyloid beta precursor protein binding family B member 2)
- FECH (ferrochelatase)
- GNL3 (G protein nucleolar 3)
- MEAK7 (MTOR associated protein MEAK7)
- FLT4 (fms related receptor tyrosine kinase 4)
- TSPAN4 (tetraspanin 4)
- LGALS9 (galectin 9)
- ZNF23 (zinc finger protein 23)
- ENPEP (glutamyl aminopeptidase)
- SFRP5 (secreted frizzled related protein 5)
- NAP1L1 (nucleosome assembly protein 1 like 1)
- MFSD12 (major facilitator superfamily domain containing 12)
- ARHGEF26 (Rho guanine nucleotide exchange factor 26)
- SLC25A37 (solute carrier family 25 member 37)
- SLITRK3 (SLIT and NTRK like family member 3)
- SHB (SH2 domain containing adaptor protein B)
- RGS1 (regulator of G protein signaling 1)
- LOC100130331 (POTE ankyrin domain family, member F pseudogene)
- KRT18 (keratin 18)
- EXOC2 (exocyst complex component 2)
- TMEM33 (transmembrane protein 33)
- NAP1L2 (nucleosome assembly protein 1 like 2)
- CDC42 (cell division cycle 42)
- GYPC (glycophorin C (Gerbich blood group))
- PITX1 (paired like homeodomain 1)
- APOO (apolipoprotein O)
- PKD2 (polycystin 2, transient receptor potential cation channel)
- EFNA5 (ephrin A5)
- NUAK1 (NUAK family kinase 1)
- DLD (dihydrolipoamide dehydrogenase)
- SLC12A3 (solute carrier family 12 member 3)
- PCDH11X (protocadherin 11 X-linked)
- BABAM1 (BRISC and BRCA1 A complex member 1)
- RARS1 (arginyl-tRNA synthetase 1)
- SNX10 (sorting nexin 10)
- LAS1L (LAS1 like ribosome biogenesis factor)
- ADA (adenosine deaminase)
- ZNF266 (zinc finger protein 266)
